Gene list: LJP008 PC3 24H-dasatinib-1.11
Species: Homo sapiens
Database: Enrichr library LINCS L1000 Chem Pert
Set type: genes differentially expressed after treatment with a drug or compound
Resource: https://clue.io/

Up-regulated or higher (72):
- ADH1B (alcohol dehydrogenase 1B (class I), beta polypeptide)
- AGR2 (anterior gradient 2, protein disulphide isomerase family member)
- ALDH1A1 (aldehyde dehydrogenase 1 family member A1)
- ALDH3A2 (aldehyde dehydrogenase 3 family member A2)
- ANK3 (ankyrin 3)
- ATP8A1 (ATPase phospholipid transporting 8A1)
- ATXN7L3B (ataxin 7 like 3B)
- BASP1 (brain abundant membrane attached signal protein 1)
- BCLAF1 (BCL2 associated transcription factor 1)
- BRD2 (bromodomain containing 2)
- C2CD2 (C2 calcium dependent domain containing 2)
- C5 (complement C5)
- CCDC92 (coiled-coil domain containing 92)
- CDK19 (cyclin dependent kinase 19)
- CEACAM5 (CEA cell adhesion molecule 5)
- CEACAM6 (CEA cell adhesion molecule 6)
- CEACAM7 (CEA cell adhesion molecule 7)
- CYB561 (cytochrome b561)
- DSP (desmoplakin)
- DUSP4 (dual specificity phosphatase 4)
- DUSP6 (dual specificity phosphatase 6)
- DYNLT3 (dynein light chain Tctex-type 3)
- EFNB2 (ephrin B2)
- F2RL1 (F2R like trypsin receptor 1)
- FGFR2 (fibroblast growth factor receptor 2)
- FOS (Fos proto-oncogene, AP-1 transcription factor subunit)
- FOXO3 (forkhead box O3)
- GCNT3 (glucosaminyl (N-acetyl) transferase 3, mucin type)
- GPX2 (glutathione peroxidase 2)
- HPGD (15-hydroxyprostaglandin dehydrogenase)
- IFITM1 (interferon induced transmembrane protein 1)
- IGFBP2 (insulin like growth factor binding protein 2)
- IGKV1-5 (immunoglobulin kappa variable 1-5)
- ILF3 (interleukin enhancer binding factor 3)
- IQGAP1 (IQ motif containing GTPase activating protein 1)
- KLHL24 (kelch like family member 24)
- KRT19 (keratin 19)
- LEPR (leptin receptor)
- LGALS4 (galectin 4)
- LGR4 (leucine rich repeat containing G protein-coupled receptor 4)
- LGR5 (leucine rich repeat containing G protein-coupled receptor 5)
- LONP2 (lon peptidase 2, peroxisomal)
- MAOA (monoamine oxidase A)
- MEIS1 (Meis homeobox 1)
- MLPH (melanophilin)
- MUC5B (mucin 5B, oligomeric mucus/gel-forming)
- MX1 (MX dynamin like GTPase 1)
- NBPF10 (NBPF member 10)
- NUPR1 (nuclear protein 1, transcriptional regulator)
- OLFM4 (olfactomedin 4)
- POU2AF1 (POU class 2 homeobox associating factor 1)
- PTCH1 (patched 1)
- RARRES1 (retinoic acid receptor responder 1)
- ROBO1 (roundabout guidance receptor 1)
- SCGB1D2 (secretoglobin family 1D member 2)
- SCGB2A2 (secretoglobin family 2A member 2)
- SELENBP1 (selenium binding protein 1)
- SH3BP4 (SH3 domain binding protein 4)
- SLC2A10 (solute carrier family 2 member 10)
- SMPDL3A (sphingomyelin phosphodiesterase acid like 3A)
- SNCA (synuclein alpha)
- SPINK5 (serine peptidase inhibitor Kazal type 5)
- SRRM2 (serine/arginine repetitive matrix 2)
- TFF1 (trefoil factor 1)
- TFF3 (trefoil factor 3)
- TSPAN8 (tetraspanin 8)
- TTC39A (tetratricopeptide repeat domain 39A)
- TXNIP (thioredoxin interacting protein)
- UGT2B15 (UDP glucuronosyltransferase family 2 member B15)
- VNN1 (vanin 1)
- XIST (X inactive specific transcript)
- XYLT1 (xylosyltransferase 1)

Down-regulated or lower (42):
- AHNAK2 (AHNAK nucleoprotein 2)
- AXL (AXL receptor tyrosine kinase)
- C6orf62 (chromosome 6 open reading frame 62)
- CHI3L1 (chitinase 3 like 1)
- CHI3L2 (chitinase 3 like 2)
- CLU (clusterin)
- DSE (dermatan sulfate epimerase)
- EEF1A2 (eukaryotic translation elongation factor 1 alpha 2)
- EIF5A (eukaryotic translation initiation factor 5A)
- ENPP2 (ectonucleotide pyrophosphatase/phosphodiesterase 2)
- FCER1A (Fc epsilon receptor Ia)
- FGF2 (fibroblast growth factor 2)
- FOSL1 (FOS like 1, AP-1 transcription factor subunit)
- GPRC5A (G protein-coupled receptor class C group 5 member A)
- GPX3 (glutathione peroxidase 3)
- HMOX1 (heme oxygenase 1)
- HSPA8 (heat shock protein family A (Hsp70) member 8)
- IFRD2 (interferon related developmental regulator 2)
- IGLL1 (immunoglobulin lambda like polypeptide 1)
- LTF (lactotransferrin)
- MAPKAPK3 (MAPK activated protein kinase 3)
- ME2 (malic enzyme 2)
- MELK (maternal embryonic leucine zipper kinase)
- MLLT11 (MLLT11 transcription factor 7 cofactor)
- MRPL57 (mitochondrial ribosomal protein L57)
- PDGFC (platelet derived growth factor C)
- PLTP (phospholipid transfer protein)
- POLE2 (DNA polymerase epsilon 2, accessory subunit)
- PPP1R1A (protein phosphatase 1 regulatory inhibitor subunit 1A)
- PSPH (phosphoserine phosphatase)
- RPA3 (replication protein A3)
- RPL38 (ribosomal protein L38)
- S100A4 (S100 calcium binding protein A4)
- SLC39A14 (solute carrier family 39 member 14)
- SNX10 (sorting nexin 10)
- STMN1 (stathmin 1)
- TNFAIP6 (TNF alpha induced protein 6)
- TNFRSF11B (TNF receptor superfamily member 11b)
- TOP2A (DNA topoisomerase II alpha)
- TYMS (thymidylate synthetase)
- VGLL4 (vestigial like family member 4)
- ZMYM2 (zinc finger MYM-type containing 2)
